TAS2R5
Homo sapiens, CM4AI KOLF21J CRISPRi Gene Perturbation Atlas, Harmonizome

Up-regulated genes (195):
A2M, ACE2, ACOT1, ACP7, ACR, ADGRE3, ADH1B, ADRA1D, AJM1, ALLC, ALX4, ALYREF, AMER3, ANO3, ANXA1, APTX, ARHGAP23, ARHGAP28, ATOX1, ATP6V1B1, AVP, BATF2, BCL2A1, BDKRB1, BRF2,
C1orf159, C1orf56, C9orf57, CACNG2, CAMTA2, CARD9, CATSPERD, CATSPERH, CC2D2B, CCDC177, CCDC195, CCDC9B, CD28, CDH3, CDH5, CETN2, CHI3L2, CNTF, COX7A2, CPA2, CPO, CROCC2, CRTAC1, CST11, CXCR5,
CXorf58, CYGB, CYP2J2, DGCR6, DLK1, DRC3, DRC5, EGR2, ERVV-2, ESAM, EVA1A, EXD3, F3, FABP12, FAM221B, FAM229A, FOSB, FOXA1, FOXN3, FRMD7, FSBP, GABRG1, GABRQ, GABRR2, GAL3ST2,
GALNT5, GEMIN6, GH1, GH2, GLDC, GMFG, GP1BB, GPR35, GSTM2, GSTT2, GYPC, H1-3, H2AC1, H2AC4, HBZ, HPX, HTR3E, HTRA4, IFI16, IL2RA, IL5, ISLR2, ITIH6, KANTR, KAT2A,
KATNAL1, KIF12, KLB, KLRK1, LAMB4, LGALS14, LGALS4, LRRC56, LTBP2, LYG1, LYST, MC5R, MUCL3, MYBL2, MYOT, NAPSA, NAT2, NCDN, NLRP2, NOX3, NPIPA7, NR1H2, NSG1, OR10G3, PABPC1L2A,
PDCD11, PECAM1, PGAM4, PGLYRP1, PIGZ, PIK3CD, PLA1A, PLAAT4, PLAUR, PMFBP1, PNMA5, PPP1R14C, PRB1, PRKAG3, PRSS36, RAB29, RAD9B, RASGRP3, RELL2, RHOBTB1, RHPN1, RPL37A, RTN4RL1, RXFP2, SAAL1,
SCN2B, SCNN1D, SGIP1, SIM1, SLC18A3, SLC25A19, SLC25A34, SLC25A45, SLC37A2, SLC5A8, SLC9A8, SMCO1, SMYD1, SOAT2, SPAAR, SPACA5, SPDEF, SPDYC, SPOCK2, SRMS, SSH3, ST18, TAL2, TAS2R1, TAS2R3,
TBC1D3I, TBX10, TGFB3, THEMIS, TMEM177, TNN, TPPP3, TRAM1L1, TRNAU1AP, TRPM2, TSKS, TTBK1, TTLL9, UPB1, UTS2, YIPF1, ZFYVE9, ZNF264, ZNF492, ZNF572
